EXD3
Homo sapiens, Harmonizome dataset CM4AI KOLF21J CRISPRi Gene Perturbation Atlas

exonuclease 3'-5' domain containing 3.  (NCBI Entrez Gene Database, 54932)

Set type: gene perturbation
Association: gene-gene perturbation associations by differential expression of gene A following perturbation of gene B
Measurement: gene expression by RNA-seq

Increased expression (228):
ARHGDIB ADGRG4 ABHD16B RRAD SLC25A47 GJB5 DAPP1 MUC5B HBA1 OR2J3 CD160 TNFRSF6B PLIN4 NRN1 DNAJC6 NDRG1 HLF LAPTM5 PARP3 MS4A4E ROBO4 ADGRE3 PAX5 C6orf58 GAD2
KIAA1755 NR4A3 CCDC83 RNASE9 ST8SIA4 SOST NR2F1 PITX2 HIC1 ABCA4 PRR22 GABRA6 RFPL2 CPB1 SOWAHB S100A5 AVP CAPS SLC39A12 ITIH2 NEUROD4 PVRIG LOC128125816 SIM1 SPI1
FRG2C KRT86 CYP2C9 OR52E6 ZNF705D C15orf62 MROH5 GBP4 ABRAXAS2 TCIM SPMAP1 SPMAP2L CIMAP2 EPCIP ANKRD42-DT REELD1 NOTCH2NLB CIMAP1B MSANTD5 LRRN4CL ABCB11 ZIC4 FAM178B ANXA10 VSX2
TUBA3D PTPRH RHOXF2 OAS2 ACTL10 TFEC APOBEC4 SLC9A2 LGSN WNT9B GPR87 GPR83 TIMD4 TACR2 CLDN22 GJD2 KLRF1 OR2A1 ADGRD1 ANKRD63 IGIP PRM1 ADAM2 POU2AF1 COX6A2
FIBIN TLR10 GCOM1 CXCR6 APLNR BHMT SERPINB7 SV2B POU4F1 CPA3 KNCN CHRNA1 EFCC1 URAD PGR ITGB6 ITGB2 HIGD2B ASB9 HTR1B SPHKAP PENK LY96 SLC38A8 LGALS14
ORM1 ISL2 NRIP2 DHH KLK15 MOS ADGRA1 ZNF132 KIF4B ZPBP GOLGA8R CALML6 GOLGA8T IFNE TBC1D28 LPAR5 PSORS1C1 GH1 CYP4Z1 NPAS4 COL22A1 GRAPL TGM3 DNAJB1 PPP1R3G
CRTAM SHOX ESPNL NCR3LG1 SYT5 CHRFAM7A PLA2G4D MORC1 VAX2 ZMYND12 TEX26 OR1B1 RPA4 KRT13 ANKRD37 KLC4 MAN1C1 ZNF12 SERF2 SLCO2A1 PPP2R2D SP1 ESYT2 INO80 ARFRP1
HAP1 PDK3 PCNT KAT5 PCNX4 SLC22A1 ELAVL3 OR2A14 SAXO5 ARL16 PIP4K2A CFAP45 SPINK2 NKIRAS2 TMPRSS3 CHST1 PAX6 LRRC61 ZNF580 FBXO42 POLK PRSS36 CXCL16 IMPG2 GALNT13
NRDE2 MSX1 DOCK4 ANGPTL1 RPS18 KASH5 GRIA4 RNASEH2C RHOXF1 LRRC75A AMPH GAA NHSL1 SCART1 VPS35L RPSA2 NIBAN1 ATP8B4 TSPOAP1 ZNF749 MZT2A CUX2 GEMIN4 NUDT6 ARL5B
PHLDA3 CTR9 E4F1

Decreased expression (95):
- FBRS (fibrosin)
- EGR1 (early growth response 1)
- CHAD (chondroadherin)
- LCP2 (lymphocyte cytosolic protein 2)
- GPR162 (G protein-coupled receptor 162)
- TRIM73 (tripartite motif containing 73)
- RSPH10B2 (radial spoke head 10 homolog B2)
- PCDHA2 (protocadherin alpha 2)
- C11orf96 (chromosome 11 open reading frame 96)
- TRPM2 (transient receptor potential cation channel subfamily M member 2)
- GALNT15 (polypeptide N-acetylgalactosaminyltransferase 15)
- THSD1 (thrombospondin type 1 domain containing 1)
- MMP12 (matrix metallopeptidase 12)
- UCP3 (uncoupling protein 3)
- BTBD19 (BTB domain containing 19)
- CSMD3 (CUB and Sushi multiple domains 3)
- B3GNT8 (UDP-GlcNAc:betaGal beta-1,3-N-acetylglucosaminyltransferase 8)
- XCL1 (X-C motif chemokine ligand 1)
- LAIR1 (leukocyte associated immunoglobulin like receptor 1)
- ZNF575 (zinc finger protein 575)
- ESR1 (estrogen receptor 1)
- UBXN10 (UBX domain protein 10)
- FCER1G (Fc epsilon receptor Ig)
- PDF (peptide deformylase, mitochondrial)
- AMH (anti-Mullerian hormone)
- PROC (protein C, inactivator of coagulation factors Va and VIIIa)
- GCSAM (germinal center associated signaling and motility)
- ABCA9 (ATP binding cassette subfamily A member 9)
- ZFP92 (ZFP92 zinc finger protein)
- EIF4E1B (eukaryotic translation initiation factor 4E family member 1B)
- CATIP (ciliogenesis associated TTC17 interacting protein)
- SLC36A2 (solute carrier family 36 member 2)
- MRM1 (mitochondrial rRNA methyltransferase 1)
- PRSS35 (serine protease 35)
- CSE1L (chromosome segregation 1 like)
- MID2 (midline 2)
- GFM1 (G elongation factor mitochondrial 1)
- GABBR2 (gamma-aminobutyric acid type B receptor subunit 2)
- DUT (deoxyuridine triphosphatase)
- KPNA6 (karyopherin subunit alpha 6)
- RAB14 (RAB14, member RAS oncogene family)
- ZBTB33 (zinc finger and BTB domain containing 33)
- NMI (N-myc and STAT interactor)
- MMP26 (matrix metallopeptidase 26)
- AP3D1 (adaptor related protein complex 3 subunit delta 1)
- G3BP1 (G3BP stress granule assembly factor 1)
- IL17RE (interleukin 17 receptor E)
- MED6 (mediator complex subunit 6)
- FA2H (fatty acid 2-hydroxylase)
- TMEM114 (transmembrane protein 114)
- GSPT1 (G1 to S phase transition 1)
- RNF167 (ring finger protein 167)
- CRAMP1 (cramped chromatin regulator 1)
- PFDN2 (prefoldin subunit 2)
- PLA2G10 (phospholipase A2 group X)
- WDR72 (WD repeat domain 72)
- METAP1D (methionyl aminopeptidase type 1D, mitochondrial)
- ARID1A (AT-rich interaction domain 1A)
- RBM14 (RNA binding motif protein 14)
- HARS1 (histidyl-tRNA synthetase 1)
- PPIF (peptidylprolyl isomerase F)
- PARPBP (PARP1 binding protein)
- BTN1A1 (butyrophilin subfamily 1 member A1)
- CDH12 (cadherin 12)
- CFAP44 (cilia and flagella associated protein 44)
- POMC (proopiomelanocortin)
- PON1 (paraoxonase 1)
- FGF4 (fibroblast growth factor 4)
- LOC124902436 (talanin)
- NALCN (sodium leak channel, non-selective)
- POM121 (POM121 transmembrane nucleoporin)
- CAPN12 (calpain 12)
- GRIK3 (glutamate ionotropic receptor kainate type subunit 3)
- GGH (gamma-glutamyl hydrolase)
- SPTY2D1 (SPT2 chromatin protein domain containing 1)
- RNF126 (ring finger protein 126)
- CISD1 (CDGSH iron sulfur domain 1)
- CSNK1G3 (casein kinase 1 gamma 3)
- RIOK1 (RIO kinase 1)
- BTAF1 (B-TFIID TATA-box binding protein associated factor 1)
- TMEM198 (transmembrane protein 198)
- QTMAN (queuosine-tRNA mannosyltransferase)
- NAGS (N-acetylglutamate synthase)
- ZNF841 (zinc finger protein 841)
- PTGDS (prostaglandin D2 synthase)
- LPAR2 (lysophosphatidic acid receptor 2)
- GPHRB (golgi pH regulator B)
- SPRING1 (SREBF pathway regulator in golgi 1)
- ZNF335 (zinc finger protein 335)
- ZBTB26 (zinc finger and BTB domain containing 26)
- SEC13 (SEC13 homolog, nuclear pore and COPII component)
- PTTG1IP (PTTG1 interacting protein)
- HMBOX1 (homeobox containing 1)
- TMEM74 (transmembrane protein 74)
- PCDHGA5 (protocadherin gamma subfamily A, 5)
